Gene list: Cytarabine (hydrochloride)_HepG2/C3A
Species: Homo sapiens
Database: Harmonizome dataset Tahoe Therapeutics Tahoe 100M Perturbation Atlas
Description: Cytarabine (hydrochloride) perturbation in HepG2/C3A cell line (Tahoe Therapeutics)
Set type: drug perturbation
Association: gene-drug perturbation associations by differential expression of gene following drug perturbation
Measurement: gene expression by RNA-seq

Increased expression (100):
FNDC3B LRMDA SPTBN1 GBE1 ROBO1 ITGA2 MDM2 ERRFI1 APOB AKAP12 ENO1 DSPP ELL2 SDC4 HIVEP2 DTNA PLOD2 SAMD4A MAGI2 NEDD4L FN1 PEG3 PTTG1IP ATXN1 AFDN
SOX5 AGAP1 ACSL4 KIAA1217 MAML2 GMDS FMNL2 EHBP1 TTC28 TNS1 FRMD5 RNF213 INSIG2 NPAS2 SLC41A2 ASPH ZNF292 LRRTM4 KDM3A NDRG1 PCCA UACA ZFAND3 PUM2 B4GALT5
MSI2 PLXDC2 TFPI P4HA1 HS2ST1 ABCA1 RERE STAT1 EEF1A1 FHIP1A EXT1 PRELID2 RALGAPA2 TAS2R14 BHLHE40 RBM39 MXI1 MAP3K2 EIF4B DSCAM MAP4K4 GRK3 DOCK5 OSMR MAP4K3
DCBLD2 CCNY FRK ITGA1 DENND4A MYH9 IGF2R CRLS1 SOD2 BIRC3 BIRC6 ABAT RREB1 DENND1A RB1CC1 DIP2B JMJD1C PDE8A KDM7A ROCK2 ZMYND8 EML4 LPP CANX ACSL3

Decreased expression (100):
SERPINA1, MT2A, IGF2, SLC38A2, VCL, NKD1, GAPDH, DLC1, FTL, TIMP1, APOA2, EGR1, RPS6, ANKRD1, RPS12, RPLP1, SERPINA3, BCL2L1, RPS19, ZNF644, RPL12, RPL37A, ITGAV, RPS23, ARIH1,
RPL11, PLCB1, TPT1, RPS3, GPAM, RPL35A, RPS8, APOE, DSTN, RPS27A, ITPR2, UBASH3B, FARP1, RBM25, LMCD1, RACK1, CRIM1, TPM1, SERPINE1, RPL36, RPL5, PDLIM5, STK17A, RPL28, CCN2,
RPS29, RPS14, RPL8, LIMS1, YBX1, RPS13, SLC2A3, RAB7A, NT5C2, RPL34, HMGA1, RPS24, VEGFA, GNB1, CAMK2N1, LATS2, BMPR2, RPS27, SMURF2, RPL31, TMSB10, TNFSF14, MARCKS, CADM1, MBNL2,
ESF1, APOA1, RPLP2, AHSG, PAWR, PPP3CA, SYNJ2, PFN1, SLC20A2, TXNRD1, ACTN4, RPL26, FOXP1, SRGAP1, TIMP2, FAM107B, RPL32, CYB5R3, NFE2L2, PDIA3, THBS1, BCAR3, PABPC1, FARP2, RPS11
